# CRCGN010_HEPG2_24H:P07

Organism: Homo sapiens
Source: Harmonizome dataset Carcinogenome Chemical Perturbation Carcinogenicity Signatures
Set type: small molecule perturbation
Association: gene-small molecule perturbation associations by differential expression of gene following small molecule perturbation
Measurement: gene expression by L1000 assay

4,4'-methylene-bis(2-chloro?aniline) 38.8 um perturbation at 24 h in HEPG2 (Carcinogenome)

Increased expression (62):
- GSTZ1 (glutathione S-transferase zeta 1)
- CXCL2 (C-X-C motif chemokine ligand 2)
- MAP7 (microtubule associated protein 7)
- NUCB2 (nucleobindin 2)
- RFNG (RFNG O-fucosylpeptide 3-beta-N-acetylglucosaminyltransferase)
- MTHFD2 (methylenetetrahydrofolate dehydrogenase (NADP+ dependent) 2, methenyltetrahydrofolate cyclohydrolase)
- EVL (Enah/Vasp-like)
- PCK2 (phosphoenolpyruvate carboxykinase 2, mitochondrial)
- SFTPB (surfactant protein B)
- ABHD4 (abhydrolase domain containing 4, N-acyl phospholipase B)
- EIF4EBP1 (eukaryotic translation initiation factor 4E binding protein 1)
- GFOD1 (Gfo/Idh/MocA-like oxidoreductase domain containing 1)
- CDC45 (cell division cycle 45)
- DYRK3 (dual specificity tyrosine phosphorylation regulated kinase 3)
- RAP1GAP (RAP1 GTPase activating protein)
- TRIB3 (tribbles pseudokinase 3)
- MTERF3 (mitochondrial transcription termination factor 3)
- TXNRD1 (thioredoxin reductase 1)
- LCN2 (lipocalin 2)
- LSR (lipolysis stimulated lipoprotein receptor)
- MVP (major vault protein)
- CTSL (cathepsin L)
- CYCS (cytochrome c, somatic)
- ZNF589 (zinc finger protein 589)
- NOTCH1 (notch receptor 1)
- CLPX (caseinolytic mitochondrial matrix peptidase chaperone subunit X)
- DDIT4 (DNA damage inducible transcript 4)
- PHKA1 (phosphorylase kinase regulatory subunit alpha 1)
- AARS1 (alanyl-tRNA synthetase 1)
- ABCB6 (ATP binding cassette subfamily B member 6 (LAN blood group))
- STIMATE (STIM activating enhancer)
- MAMLD1 (mastermind like domain containing 1)
- PHGDH (phosphoglycerate dehydrogenase)
- LAGE3 (L antigen family member 3)
- ZW10 (zw10 kinetochore protein)
- POLD4 (DNA polymerase delta 4, accessory subunit)
- SQSTM1 (sequestosome 1)
- MYC (MYC proto-oncogene, bHLH transcription factor)
- HERPUD1 (homocysteine inducible ER protein with ubiquitin like domain 1)
- RXYLT1 (ribitol xylosyltransferase 1)
- DNAJB2 (DnaJ heat shock protein family (Hsp40) member B2)
- DYRK4 (dual specificity tyrosine phosphorylation regulated kinase 4)
- TM9SF2 (transmembrane 9 superfamily member 2)
- IQCB1 (IQ motif containing B1)
- CNPY3 (canopy FGF signaling regulator 3)
- NPDC1 (neural proliferation, differentiation and control 1)
- RPS6KA1 (ribosomal protein S6 kinase A1)
- GPER1 (G protein-coupled estrogen receptor 1)
- MCM3 (minichromosome maintenance complex component 3)
- PYGB (glycogen phosphorylase B)
- WFDC1 (WAP four-disulfide core domain 1)
- VAT1 (vesicle amine transport 1)
- TTC17 (tetratricopeptide repeat domain 17)
- MGAT4B (alpha-1,3-mannosyl-glycoprotein 4-beta-N-acetylglucosaminyltransferase B)
- TERF2IP (TERF2 interacting protein)
- ST18 (ST18 C2H2C-type zinc finger transcription factor)
- METTL8 (methyltransferase 8, tRNA N3-cytidine)
- DHRS7 (dehydrogenase/reductase 7)
- OGT (O-linked N-acetylglucosamine (GlcNAc) transferase)
- HSD17B11 (hydroxysteroid 17-beta dehydrogenase 11)
- COG7 (component of oligomeric golgi complex 7)
- GTPBP2 (GTP binding protein 2)

Decreased expression (67):
CDC20, PLEKHJ1, MELK, CDK1, UBE2C, NRIP1, RALA, CCNB2, CCNA2, AURKB, TOP2A, PLK1, STMN1, OXA1L, MYBL2, ST6GALNAC2, SUV39H1, IARS2, PGAM4, YKT6, MRPS2, POLE2, PSRC1, KIF14, CDKN1B,
ZNF586, POLR1A, LDHD, NFIL3, CD320, BIRC5, CCNB1, SLC35F2, LBR, FBXO7, PEG10, AURKA, KIF11, CDCA8, ZNF274, YME1L1, ECT2, GNAS, KIF4A, SNX11, PIMREG, CASP3, DERA, DLGAP5, DCK,
CHEK1, CPSF4, NCAPD2, HMGCS1, PECR, BUB1B, RPIA, SMC4, ZNF143, MYL9, ZDHHC6, CDKN3, FBXO5, DHX29, FIRRM, ITGB1BP1, DEPDC1
